# Tilorone

Organism: Homo sapiens
Source: Enrichr library LINCS L1000 Chem Pert Consensus Sigs
Set type: genes differentially expressed after treatment with a drug or compound
Resource: https://maayanlab.cloud/sigcom-lincs/#/Download

Up-regulated or higher (247):
PLA2G2A, CLEC3B, CD81, IL1RAP, IL7R, COL5A2, LAPTM4B, SERPINA3, IL32, CD163, SERPINE2, LRRC15, TAGLN, TENT4A, CXCL2, LGMN, PPP2R5A, GHR, IFITM1, SDC2, SELENOP, TIMP2, ARG1, CCL8, MSMO1,
ARHGEF12, ACTA2, SC5D, ALOX5AP, SNTB2, NEDD9, AKAP12, EZR, S100A8, HGD, GSTM3, NRN1, LCK, TSPAN13, BGN, CFB, CAV1, CD8A, WIF1, FBLN5, APOD, GZMA, CTSW, CP, QKI,
LYZ, CST7, F2RL1, NR4A1, SPARC, MMP9, ACKR1, TUBB2A, CFD, MXRA5, DEFA4, TUBB2B, FCER1G, ADGRG2, HBB, COL1A1, S100A13, MBNL1, FCGBP, RAP1GAP, ICAM1, RNASE1, TM4SF1, HTRA1, EGR2,
SERPINF1, ODC1, COLEC12, EFHD1, CCL4, FBLN1, VIM, ADIPOQ, TGFBR3, CLEC2B, EFNA1, MMP3, C3, GPNMB, GPX3, COL3A1, CEMIP2, CTSZ, CASP7, PMP22, THBS2, IL1R1, GOLM1, PHKG2, NTS,
SFRP1, CCL2, PPP2R1B, GBP2, TNFAIP3, TNC, FILIP1L, TARP, FABP4, COL1A2, DAB2, NAT1, MPC1, MYO6, TMSB15A, COMP, STXBP1, SLC46A3, CYP1B1, CCN1, TERF2IP, CD59, CASP3, ATF3, S100A9,
RUNX3, DCN, EGR1, CD3D, CCL5, IDI1, FOSB, TENT5A, GCH1, GEM, TAP1, HMGCR, SELENBP1, GPM6B, ZFP36, SYNE1, TWIST1, LEPR, AGR2, TMT1A, MAD2L1BP, GJA1, COX7A1, CRYAB, CYBRD1,
CLU, CDR2, ADGRF5, CFI, COL6A3, SPP1, CYTH1, LBH, MGP, AEBP1, CAV2, PANK2, TPSAB1, HAL, RPS6KA1, CXCL8, F13A1, TPSB2, DBI, PDGFRA, ZC3H12A, CCND3, RCAN1, EMP1, PRAME,
ITGAV, GLUL, TF, CCN2, PER2, SRF, CBR3, AREG, MMD, CXCL6, LUM, CCL20, POSTN, APMAP, SOSTDC1, AK1, ACTG2, PCOLCE2, HMGCS1, ITM2A, TFF1, CTSK, A2M, HECA, LTBP3,
AQP1, LTF, STK17A, ENPP4, DCT, MAF, MMP10, CRIP1, IFI27, CXCL14, EBP, LIF, S100A4, AGT, IER3, PCOLCE, NENF, CRABP1, COL6A1, TM7SF2, FERMT2, CPE, SLPI, WFDC2, CEACAM1,
LEF1, ARID5B, PCK1, RBP4, C1R, CXCL1, VWF, KLRK1, ALAS2, ABCA8, TYRP1, PRKAR2B, COL6A2, CRY1, PMEL, USP11, VAMP8, SRGN, CSRP2, STOM, CKB, EGR3

Down-regulated or lower (237):
TRIP6 TNFRSF17 FAM86B1 APEX1 RAB3B AGPAT5 ZNF277 COPE EXT1 CYB561 AKT3 HERPUD1 ATP5PD ARMC1 LSM7 NABP2 DVL1 DNAJA3 REXO2 INTS13 SNX24 SCAND1 EIF3M FBN2 SLC33A1
LONP1 SIGMAR1 LYRM2 POLR2I MYBPC1 EIF2S2 TSR3 ADORA2B IFRD1 OGFOD3 HILPDA SLC7A11 PRMT3 PROM1 CPSF4 PTCD1 VEGFA NAMPT IFRD2 GDF15 FDXR GPX2 ATG3 TXNDC15 MEIS1
NLE1 TNS3 KCNK3 UAP1L1 TEAD4 PRR7 TNNC1 PPP1R15A XBP1 CDKN1B ICAM2 DNAJC10 SEL1L CEBPG CEBPB PAX6 ADM MIS18BP1 GNPDA1 GNS RTN2 POLE2 DNAJB9 C2CD5 NETO2
SLC3A2 SLC15A2 KANK1 AP3D1 IGF2BP3 SLC38A1 NLRP3 CPB1 LGALS2 HOXB6 LRRC8D KDM5D FHL2 HSPA9 SNUPN AKR7A2 MRPS27 AKR1C3 MKNK2 PTER VDAC1 PPDPF GLTP RIPOR2 FRY
USP3 NOP53 TNNT1 ASNS SSBP1 ADGRE2 COA4 FUT1 FAM216A KRT7 MICALL1 MLLT11 GLRX PAGE4 USP13 ATF4 TMED9 GNAQ HMGCL MRPL24 RIOX2 CHST2 HSPA6 NPM3 ZZZ3
IER5 TBL1X TRIB3 PYROXD1 MAP2K2 DMAC2L CDC42EP1 NUPR1 NSMAF SRM ZNF232 XPOT BTBD2 NR1H2 KRT18 EEF1E1 XAF1 NR2F6 SERPINA1 SLC2A4RG TXNRD1 HSPBAP1 PRMT1 SYPL1 CACNA1D
UQCR11 MTHFD2 MTERF3 NUP37 EIF4EBP1 GSAP PTP4A3 PSAT1 IMP3 PFAS DUS4L RAB29 TNNI1 PUS7 CAPN6 DNAJB1 MRPL12 FKBP11 TUBGCP3 LSM4 BOP1 PRUNE2 PPIB CAPN2 MRPL46
PDAP1 WDR18 SDF2L1 PSPH OLFML2A CDK4 ARHGEF2 SH3YL1 ENPP2 PITX2 MZB1 TIMM9 SMYD2 FANCL NRCAM TIMM13 ABL1 PHLDA1 PWP1 SERPINI2 DDIT3 CTBP1 HTN3 DMD CCDC88A
ITGA6 COTL1 P4HB BET1 MRPL15 CDC42EP3 ZNF593 EFR3A AKR1B1 SPINK1 SHMT2 SMAGP DDIT4 CHAC1 PDIA3 HOXA11 MRPL57 PID1 MPHOSPH6 HMG20B CHMP6 SCN3A OXA1L USP9Y ABHD2
SLC2A3 PCP4 BAG3 STC2 FADD CCND1 SERPINB2 CANX BCAT1 LILRA2 RNF128 EIF5
